Gene list: CPC006 MDST8 6H-hki-272-10.0
Species: Homo sapiens
Database: Enrichr library LINCS L1000 Chem Pert
Set type: genes differentially expressed after treatment with a drug or compound
Resource: https://clue.io/

Up-regulated or higher (70):
- CPA4 (carboxypeptidase A4)
- AGXT (alanine--glyoxylate aminotransferase)
- C2CD5 (C2 calcium dependent domain containing 5)
- CEP97 (centrosomal protein 97)
- C5 (complement C5)
- DCAF10 (DDB1 and CUL4 associated factor 10)
- AURKA (aurora kinase A)
- APEH (acylaminoacyl-peptide hydrolase)
- BTBD2 (BTB domain containing 2)
- CCDC25 (coiled-coil domain containing 25)
- CTF1 (cardiotrophin 1)
- GRID2 (glutamate ionotropic receptor delta type subunit 2)
- BTF3P11 (basic transcription factor 3 pseudogene 11)
- ALDH18A1 (aldehyde dehydrogenase 18 family member A1)
- ANP32A (acidic nuclear phosphoprotein 32 family member A)
- GRIK1 (glutamate ionotropic receptor kainate type subunit 1)
- FERMT2 (FERM domain containing kindlin 2)
- HHLA1 (HHLA1 neighbor of OC90)
- MVB12B (multivesicular body subunit 12B)
- DSG2 (desmoglein 2)
- CFH (complement factor H)
- CRLF2 (cytokine receptor like factor 2)
- RBM15B (RNA binding motif protein 15B)
- FBL (fibrillarin rRNA 2'-O-methyltransferase)
- NOTCH1 (notch receptor 1)
- CDC14B (cell division cycle 14B)
- DYNC2LI1 (dynein cytoplasmic 2 light intermediate chain 1)
- ELK4 (ETS transcription factor ELK4)
- GLP2R (glucagon like peptide 2 receptor)
- CBFA2T2 (CBFA2/RUNX1 partner transcriptional co-repressor 2)
- CBLL1 (Cbl proto-oncogene like 1)
- DPM2 (dolichyl-phosphate mannosyltransferase subunit 2, regulatory)
- EPOR (erythropoietin receptor)
- TADA3 (transcriptional adaptor 3)
- NAXD (NAD(P)HX dehydratase)
- DRD2 (dopamine receptor D2)
- MAIP1 (matrix AAA peptidase interacting protein 1)
- DECR2 (2,4-dienoyl-CoA reductase 2)
- ATP11A (ATPase phospholipid transporting 11A)
- ASRGL1 (asparaginase and isoaspartyl peptidase 1)
- PTK2B (protein tyrosine kinase 2 beta)
- ANKRA2 (ankyrin repeat family A member 2)
- SLC27A3 (solute carrier family 27 member 3)
- EP400 (E1A binding protein p400)
- MNAT1 (MNAT1 component of CDK activating kinase)
- UBQLN2 (ubiquilin 2)
- PKP3 (plakophilin 3)
- RENBP (renin binding protein)
- CD7 (CD7 molecule)
- EFNA5 (ephrin A5)
- PAGR1 (PAXIP1 associated glutamate rich protein 1)
- HNRNPH2 (heterogeneous nuclear ribonucleoprotein H2)
- RAD50 (RAD50 double strand break repair protein)
- DICER1 (dicer 1, ribonuclease III)
- COPZ2 (coat protein complex I subunit zeta 2)
- TRIM13 (tripartite motif containing 13)
- ETV2 (ETS variant transcription factor 2)
- DVL2 (dishevelled segment polarity protein 2)
- CROCC (ciliary rootlet coiled-coil, rootletin)
- CDH3 (cadherin 3)
- CLEC4A (C-type lectin domain family 4 member A)
- DUSP10 (dual specificity phosphatase 10)
- ADCY2 (adenylate cyclase 2)
- DCTD (dCMP deaminase)
- ADH5 (alcohol dehydrogenase 5 (class III), chi polypeptide)
- CCL25 (C-C motif chemokine ligand 25)
- ENTREP3 (endosomal transmembrane epsin interactor 3)
- SNCA (synuclein alpha)
- DIAPH1 (diaphanous related formin 1)
- CYP2W1 (cytochrome P450 family 2 subfamily W member 1)

Down-regulated or lower (84):
ABCC6, ABCC8, ACKR4, ACOX1, ADAM28, AIMP2, AKTIP, ANGPT2, ANK1, ANXA11, AP1S1, AP1S2, APOOL, ARHGAP32, ARHGAP33, ARL1, ATF1, ATF7IP, BDH2, BRCA2, CA4, CAD, CD40, CD63, CLDN7,
CLEC7A, CPA2, CPSF6, DAXX, DRAM1, DYRK2, EIF5A, ELSPBP1, EN2, FAM13A, FGFR2, FOXF1, FZR1, GHRHR, GPAA1, GRIA3, GYG2, HBB, HCG4B, HDAC6, HFE, HLA-DMA, HLF, HNRNPH3, IDH2,
IFNA2, IFT81, IGF1R, IREB2, KCNA2, KRT5, LDB3, LHFPL6, LINC01565, MBOAT7, MMP2, MYO10, NR2E3, NRG1, NRIP3, OAZ2, OPRM1, PDE4DIP, PGM1, PRKAR1A, PTBP1, PVR, RAB11FIP2, RUVBL1, SESN1,
SGF29, SPAG7, TCF21, TMT1A, TOMM34, TPI1, XBP1, ZNF821, ZNF862
